# Prednisolone-184 mg/kg in Water-Rat-Liver-1d

Organism: Rattus norvegicus
Source: Enrichr library DrugMatrix
Set type: genes differentially expressed in rat or human cells and tissues after a compound
Resource: https://ntp.niehs.nih.gov/drugmatrix/

Up-regulated or higher (299):
Mbl1 Dusp11 Psmb4 Ifit3 Shfl Mag Psmb9 Psme2 Abcc2 Cnp Sigmar1 Insig2 Dao Cxcl10 Btg2 Tmed2 Crmp1 Sdf2l1 Ppm1f Trim5 Tpsb2 Cept1 Psmb3 Churc1 Sult2a1
Scp2 Tpt1 Cxcl1 Ebpl Apoe Serpina3m Ugt2b15 Hsd17b2 Slc27a2 Capn15 Pon2 Msrb2 Park7 Proc Cyp3a18 Cope Hspa8 Hp CES5 Bsg Oasl Serpina3c Mtarc1 Herpud1 Ethe1
Cyp3a23-3a1 Cpt1a F5 Cxcl11 Psmb7 Psmb2 Amacr Serpina3n Acadl Rsad2 Manf Irf7 Sdc2 Ifit2 Map2k5 Sephs2 Jtb Etfb Psmc2 Lgals3bp Irgm Med1 Serping1 Abcc6 Prodh2
Rpsa Hmga2 Hnrnpm Sult1a1 Tarbp2 Apoa2 Dapk1 Psme1 Chpt1 Mmp2 Khk Rps17 Gldc Lamtor2 Ppp1r3c Nr0b2 Gcgr Acads Tgoln2 Haao Rpl32 Ftcd Cox5a Pdlim1 C4bpa
Sert1 Atf3 Vps51 Ets2 Pc Atp5mf Psme4 Sds Faap24 Vkorc1 Hsd17b12 Dmgdh Rpl39 Gck Fabp2 Tnfrsf9 Sdhd Inhbe Cops9 Qprt Pcca Rfc1 Agpat2 Nfe2l2 Irf9
Slc39a4 Mgst1 Prelid1 Rpl29 Gucy1b2 Clta Pnpt1 Ppp4r3a Pecr Usp18 Nlgn2 C5h1orf50 Slc22a7 Parp9 A2m Lipc Ndufb7 Dio1 Kti12 Sp110 Tars1 As3mt Atp5f1d Cmpk1 Snapin
C1s Atp5f1c Tsc22d1 Ldhal1 Popdc2 Ang Nptxr Pdia4 Cox7b Fabp7 Ifit1 Ndufb8 Cyp17a1 Apoa5 Hrg Bri3 Stat2 Fam111a Taldo1 Hadhb Slc34a2 Cmpk2 Nop10 Uso1 Lrp11
Smad5 Rpl10 Serpina11 Banf1 Mtarc2 Cxcl9 Perp Exosc4 Cpb2 Ndufs2 Oas1k Eif3h Fgb Atp5mc2 Ybx1 Scarb1 Asgr1 Samd9 Rps15 Orm1 Dgat2 Copz1 Rps20 Ube2l6 Mgat4b
Uqcrc2 Sdhb Eci3 Serpind1 Pld2 Rnf114 Ndufs7 Glod5 LOC100910973 Ndufb10 Prph Abhd2 Tgm2 Slpi Irf1 Stmp1 Lamp2 Ndufs6 Baat Dstn Tmem50a Emc3 Helz2 Cidea Tmem205
Ephx2 Hsd17b6 Smpd1 Cyp4f6 Nit2 UGT1A6 Apol9a Prdx1 Arf5 Ctdsp1 Kdelr1 Agt Aadat Irak1 Furin HSD3B Pts C5h1orf210 Luc7l2 Use1 Ninj1 Masp2 RGD1561181 Mtor Abcb11
C2 Vtn Tacr1 Ifi35 Ascc3 Cox18 F10 Fbp1 Adora3 Cmtr1 Tat Oaf Grpel1 Os9 Isca2 Apoa1 RGD1309362 Tmem223 Anpep Dusp2 Rrbp1 Dnajc3 Eef2 C1h19orf12 Gjb1
Asxl1 Rnf139 Slc25a30 Scn4a Asgr2 Adra2b Nipsnap3a Tap1 P4hb LOC120101643 Slc22a18 Abcb6 Hpn Azgp1 Stard10 Acadvl Nr1h3 Uqcrh Cpn1 Sqor Cyp2e1 Maob Stat1 Mpst

Down-regulated or lower (301):
Abhd8, Abi1, Acaa1b, Acaa2, Acadm, Acat1, Acox1, Acox2, Acsl4, Acy1, Adh1c, Adi1, Adtrp, Auh, Aif1, Akr1c14, Akr1d1, Akr7a3, Alas2, Alb, Aldh3a2, Aldh6a1, Ankrd13c, Anp32e, Aox1,
Apcs, Apeh, Apoc1, Asic3, Atp5f1a, Atp5mc3, Atp5pb, Avpr1a, Bet1, Bkgd, Bpnt1, Btf3, Bzw1, C13h1orf115, C18h18orf32, C1qbp, C3, C4bpb, C9, Ca3, Cavin3, Ccdc47, Ccl6, Cd14, Cd74,
Cdc42, Cdo1, Ceacam9, Ces1c, Ces1e, Cideb, Cisd1, Clk4, Clpx, Comt, Cp, Cpq, Creg1, Cth, Ctsf, Cxxc5, Cyp1a2, Cyp2a2, Cyp2c11, Cyp2c22, Cyp51, Dars1, Dcxr, Ddc, Ddx6,
Decr1, Dlc1, Dpys, Dram2, Echs1, Eef1b2, Egfr, Ehhadh, Ei24, Eif2s1, Eif2s2, Ephx1, Erlin1, Esd, Fabp1, Fads1, Fads2, Fam162a, Fam98a, Fcna, Fetub, Fgfr2, Fmo1, Fmo5, Fth1,
G0s2, G6pc1, Gars1, Gbe1, Gc, Gckr, Gda, Gk, Glul, Glyatl2, Gnb1, Gnmt, Gsta2, Gstm1, Gsta3, Gstt3, Gys2, Hacl1, Hadh, Hao2, Havcr1, HIAT1, Hibadh, Hmgn1, Hnrnpk, Hprt1,
Hspa5, Hspe1, Icam1, Idi1, Igfbp3, Inmt, Irf2bpl, Itih3, Itih4, Itpa, Ivns1abp, Kank1, Katnbl1, Kcna2, Kctd6, Kdelr2, Klf9, Pnp, Klkb1, Lamp1, Lcat, Ldha, Ldhd, Lhpp, Lman1,
LOC498277, Lrp1, Ly86, Lypla2, Macrod1, Manba, Marchf6, Mat1a, Me1, Mif, Minpp1, Mogs, Mpc1, Mrfap1, Mrpl41, Msmo1, Msrb1, Nae1, Napa, Ndufa5, Ndufb5, Nfib, Nipsnap1, Npm1, Nrep,
Nsun2, Nudt4, Osbpl9, Otc, Pacc1, Pah, Papss2, Pcbp1, Pccb, Pemt, Pfkfb1, Pgam1, Pgap6, Pgrmc1, Phb2, Pigr, Plg, Plpp3, Pmvk, Pon1, Ppa1, Prdx4, Prodh1, Prpsap2, Psma4,
Psma6, Psmg1, Pttg1ip, Pxmp2, Pyroxd2, Rab5if, Ran, Rarres2, Rbbp7, Rbis, Rdh11, Reln, Retsat, RGD1564906, RGD1565157, Rida, Rnase4, Rnls, Rpl10a, Rpl23, Rpl6, Rps10, Rps11, Rps3a, Rps6,
Rps8, Rrp7a, RT1-Da, S100a16, Sar1b, Sc5d, Sdcbp, Sec11a, Selenbp1, Selenof, Selenoh, Selenop, Serbp1, Serp1, Serpini2, Sf3b2, Slc10a1, Slc37a4, Slc38a3, Slc40a1, Slco2b1, Smim14, Snw1, Sod1, Sparc,
Spp2, Srsf5, St3gal6, Stac3, Stmn1, Stt3b, Sub1, SULT1C1, Sult1e1, Sumo3, Sypl1, Tbca, Tcp1, Tfrc, Timm10, Tln2, Tm4sf4, Tmed7, Tmed9, Tmem147, Tmem176a, Tmem256, Tmpo, Tmt1a, Tram1,
Tsku, Ttn, Tubb4b, Tubb5, Txnip, Tyrobp, Ubl3, Ugdh, Ugp2, Upb1, Urah, Usp5, Uxt, Vamp4, Vdac2, Vegfa, Vps29, Wbp1l, Wbp2, Wdfy1, Wdr83os, Wfdc2, Xpo7, Zfand6, Zfp36l1
